Set: Almonertinib (mesylate)_C32
Species: Homo sapiens
Database: Harmonizome dataset Tahoe Therapeutics Tahoe 100M Perturbation Atlas
Description: Almonertinib (mesylate) perturbation in C32 cell line (Tahoe Therapeutics)
Set type: drug perturbation
Association: gene-drug perturbation associations by differential expression of gene following drug perturbation
Measurement: gene expression by RNA-seq

Increased expression (100):
- NDRG1 (N-myc downstream regulated 1)
- ASPH (aspartate beta-hydroxylase)
- MAGI2 (membrane associated guanylate kinase, WW and PDZ domain containing 2)
- ENO1 (enolase 1)
- CALU (calumenin)
- NAV2 (neuron navigator 2)
- GBE1 (1,4-alpha-glucan branching enzyme 1)
- KIRREL1 (kirre like nephrin family adhesion molecule 1)
- PPFIA4 (PPFI scaffold protein A4)
- PITPNC1 (phosphatidylinositol transfer protein cytoplasmic 1)
- NUP58 (nucleoporin 58)
- NUCKS1 (nuclear casein kinase and cyclin dependent kinase substrate 1)
- CABIN1 (calcineurin binding protein 1)
- MT2A (metallothionein 2A)
- NBAS (NBAS subunit of NRZ tethering complex)
- FOSL1 (FOS like 1, AP-1 transcription factor subunit)
- PRELID2 (PRELI domain containing 2)
- PARVB (parvin beta)
- P4HB (prolyl 4-hydroxylase subunit beta)
- HLA-B (major histocompatibility complex, class I, B)
- HNRNPA1 (heterogeneous nuclear ribonucleoprotein A1)
- BPNT2 (3'(2'), 5'-bisphosphate nucleotidase 2)
- GANAB (glucosidase II alpha subunit)
- SETBP1 (SET binding protein 1)
- CD109 (CD109 molecule)
- TMEM255B (transmembrane protein 255B)
- FBXL7 (F-box and leucine rich repeat protein 7)
- NAV1 (neuron navigator 1)
- PABPC1 (poly(A) binding protein cytoplasmic 1)
- DDIT4 (DNA damage inducible transcript 4)
- ITPR1 (inositol 1,4,5-trisphosphate receptor type 1)
- AGAP1 (ArfGAP with GTPase domain, ankyrin repeat and PH domain 1)
- SETD5 (SET domain containing 5)
- RPS12 (ribosomal protein S12)
- ERO1A (endoplasmic reticulum oxidoreductase 1 alpha)
- SEPTIN9 (septin 9)
- CDK19 (cyclin dependent kinase 19)
- HILPDA (hypoxia inducible lipid droplet associated)
- UBR5 (ubiquitin protein ligase E3 component n-recognin 5)
- PDK3 (pyruvate dehydrogenase kinase 3)
- ZYX (zyxin)
- IGFBP3 (insulin like growth factor binding protein 3)
- RPL37A (ribosomal protein L37a)
- DDX41 (DEAD-box helicase 41)
- HIVEP2 (HIVEP zinc finger 2)
- BACE2 (beta-secretase 2)
- PFN1 (profilin 1)
- ANKRD12 (ankyrin repeat domain 12)
- ACTN1 (actinin alpha 1)
- CENPF (centromere protein F)
- PTPRJ (protein tyrosine phosphatase receptor type J)
- GNPDA1 (glucosamine-6-phosphate deaminase 1)
- CD74 (CD74 molecule)
- SRPK2 (SRSF protein kinase 2)
- RAD51B (RAD51 paralog B)
- ATXN1 (ataxin 1)
- HMGA1 (high mobility group AT-hook 1)
- FBXO7 (F-box protein 7)
- EEF1G (eukaryotic translation elongation factor 1 gamma)
- MKI67 (marker of proliferation Ki-67)
- PTPRF (protein tyrosine phosphatase receptor type F)
- RPS8 (ribosomal protein S8)
- CTTNBP2 (cortactin binding protein 2)
- MCL1 (MCL1 apoptosis regulator, BCL2 family member)
- RNASE12 (ribonuclease A family member 12 (inactive))
- SFPQ (splicing factor proline and glutamine rich)
- CHSY1 (chondroitin sulfate synthase 1)
- PTTG1IP (PTTG1 interacting protein)
- FYN (FYN proto-oncogene, Src family tyrosine kinase)
- HDGF (heparin binding growth factor)
- S100A9 (S100 calcium binding protein A9)
- TANC2 (tetratricopeptide repeat, ankyrin repeat and coiled-coil containing 2)
- EEF1A1 (eukaryotic translation elongation factor 1 alpha 1)
- TPR (translocated promoter region, nuclear basket protein)
- HNRNPA2B1 (heterogeneous nuclear ribonucleoprotein A2/B1)
- SLC2A3 (solute carrier family 2 member 3)
- KTN1 (kinectin 1)
- SPTBN1 (spectrin beta, non-erythrocytic 1)
- ZMIZ1 (zinc finger MIZ-type containing 1)
- MACF1 (microtubule actin crosslinking factor 1)
- CALR (calreticulin)
- UBE3C (ubiquitin protein ligase E3C)
- EXOC4 (exocyst complex component 4)
- DIP2C (DIP2 acetate--CoA ligase C (putative))
- SMG1 (SMG1 nonsense mediated mRNA decay associated PI3K related kinase)
- NCAPG2 (non-SMC condensin II complex subunit G2)
- HSP90AB1 (heat shock protein 90 alpha family class B member 1)
- ARNT2 (aryl hydrocarbon receptor nuclear translocator 2)
- OXR1 (oxidation resistance 1)
- PTK2 (protein tyrosine kinase 2)
- RPL3 (ribosomal protein L3)
- MRPS6 (mitochondrial ribosomal protein S6)
- HIF1A (hypoxia inducible factor 1 subunit alpha)
- HMG20B (high mobility group 20B)
- MSN (moesin)
- HLA-A (major histocompatibility complex, class I, A)
- RPL13A (ribosomal protein L13a)
- LDHA (lactate dehydrogenase A)
- XPO6 (exportin 6)
- RPS3 (ribosomal protein S3)

Decreased expression (100):
- HSPA5 (heat shock protein family A (Hsp70) member 5)
- VIM (vimentin)
- NAMPT (nicotinamide phosphoribosyltransferase)
- IFI16 (interferon gamma inducible protein 16)
- SERPINE2 (serpin family E member 2)
- FN1 (fibronectin 1)
- LOC112694756 (uncharaterized LOC112694756)
- NPR2 (natriuretic peptide receptor 2)
- KMT2E (lysine methyltransferase 2E (inactive))
- YWHAZ (tyrosine 3-monooxygenase/tryptophan 5-monooxygenase activation protein zeta)
- TNFRSF19 (TNF receptor superfamily member 19)
- RPLP1 (ribosomal protein lateral stalk subunit P1)
- IER3 (immediate early response 3)
- IFRD1 (interferon related developmental regulator 1)
- HSP90B1 (heat shock protein 90 beta family member 1)
- GDF15 (growth differentiation factor 15)
- VCL (vinculin)
- SCD (stearoyl-CoA desaturase)
- LEF1 (lymphoid enhancer binding factor 1)
- GNAS (GNAS complex locus)
- SLC25A36 (solute carrier family 25 member 36)
- NPC1 (NPC intracellular cholesterol transporter 1)
- ARHGAP5 (Rho GTPase activating protein 5)
- BZW1 (basic leucine zipper and W2 domains 1)
- VGF (VGF nerve growth factor inducible)
- INSIG1 (insulin induced gene 1)
- PNRC1 (proline rich nuclear receptor coactivator 1)
- ACSL3 (acyl-CoA synthetase long chain family member 3)
- PJA2 (praja ring finger ubiquitin ligase 2)
- HBP1 (HMG-box transcription factor 1)
- PDIA4 (protein disulfide isomerase family A member 4)
- FMN1 (formin 1)
- AHNAK (AHNAK nucleoprotein)
- CANX (calnexin)
- ZC3H11A (zinc finger CCCH-type containing 11A)
- POLR2A (RNA polymerase II subunit A)
- RLF (RLF zinc finger)
- PDIA3 (protein disulfide isomerase family A member 3)
- BRAF (B-Raf proto-oncogene, serine/threonine kinase)
- PTGS2 (prostaglandin-endoperoxide synthase 2)
- FTL (ferritin light chain)
- VDAC1 (voltage dependent anion channel 1)
- KDM5B (lysine demethylase 5B)
- RRBP1 (ribosome binding protein 1)
- SFTPA2 (surfactant protein A2)
- MACROD2 (mono-ADP ribosylhydrolase 2)
- RPLP0 (ribosomal protein lateral stalk subunit P0)
- RBPJ (recombination signal binding protein for immunoglobulin kappa J region)
- TMEM263 (transmembrane protein 263)
- MATR3 (matrin 3)
- FBXO32 (F-box protein 32)
- ARIH1 (ariadne RBR E3 ubiquitin protein ligase 1)
- FOS (Fos proto-oncogene, AP-1 transcription factor subunit)
- NCOA7 (nuclear receptor coactivator 7)
- NPM1 (nucleophosmin 1)
- RTN4 (reticulon 4)
- BTG1 (BTG anti-proliferation factor 1)
- OSMR (oncostatin M receptor)
- INPP5F (inositol polyphosphate-5-phosphatase F)
- TIMP3 (TIMP metallopeptidase inhibitor 3)
- SDCBP (syndecan binding protein)
- GPHN (gephyrin)
- UHMK1 (U2AF homology motif kinase 1)
- RYBP (RING1 and YY1 binding protein)
- DCBLD2 (discoidin, CUB and LCCL domain containing 2)
- BHLHE40 (basic helix-loop-helix family member e40)
- FUS (FUS DNA/RNA binding protein)
- RAB7A (RAB7A, member RAS oncogene family)
- COPA (coat protein complex I subunit alpha)
- IMMP2L (inner mitochondrial membrane peptidase subunit 2)
- AKAP12 (A-kinase anchoring protein 12)
- NFE2L2 (NFE2 like bZIP transcription factor 2)
- CLIC4 (CLIC family member 4)
- EPS8 (EGFR pathway substrate 8, signaling adaptor)
- SSBP2 (single stranded DNA binding protein 2)
- MITF (melanocyte inducing transcription factor)
- HMCN1 (hemicentin 1)
- PLIN2 (perilipin 2)
- FBXO11 (F-box protein 11)
- MEF2A (myocyte enhancer factor 2A)
- ADNP (activity dependent neuroprotector homeobox)
- PHF21A (PHD finger protein 21A)
- LOC102724023 (glutamine amidotransferase class 1 domain containing 3B)
- IRF2BP2 (interferon regulatory factor 2 binding protein 2)
- NEK7 (NIMA related kinase 7)
- HSP90AA1 (heat shock protein 90 alpha family class A member 1)
- AHR (aryl hydrocarbon receptor)
- KDM3A (lysine demethylase 3A)
- FTH1 (ferritin heavy chain 1)
- CAPZA2 (capping actin protein of muscle Z-line subunit alpha 2)
- CPEB4 (cytoplasmic polyadenylation element binding protein 4)
- GTF2B (general transcription factor IIB)
- ANXA2 (annexin A2)
- SH3KBP1 (SH3 domain containing kinase binding protein 1)
- COL19A1 (collagen type XIX alpha 1 chain)
- MKLN1 (muskelin 1)
- PNPLA8 (patatin like domain 8, phospholipase A2)
- SENP5 (SUMO specific peptidase 5)
- ANKRD28 (ankyrin repeat domain 28)
- STAT1 (signal transducer and activator of transcription 1)
